CRCGN014_HEPG2_24H:K18
Homo sapiens, Harmonizome dataset Carcinogenome Chemical Perturbation Carcinogenicity Signatures

fenthion 21.56 um perturbation at 24 h in HEPG2 (Carcinogenome)

Set type: small molecule perturbation
Association: gene-small molecule perturbation associations by differential expression of gene following small molecule perturbation
Measurement: gene expression by L1000 assay

Increased expression (25):
- NR1H2 (nuclear receptor subfamily 1 group H member 2)
- GPER1 (G protein-coupled estrogen receptor 1)
- NR3C1 (nuclear receptor subfamily 3 group C member 1)
- ADGRE5 (adhesion G protein-coupled receptor E5)
- AMDHD2 (amidohydrolase domain containing 2)
- PPARG (peroxisome proliferator activated receptor gamma)
- ABCC5 (ATP binding cassette subfamily C member 5)
- CCL2 (C-C motif chemokine ligand 2)
- DIPK1A (divergent protein kinase domain 1A)
- MEF2C (myocyte enhancer factor 2C)
- HDGFL3 (HDGF like 3)
- CIAO3 (cytosolic iron-sulfur assembly component 3)
- PLS1 (plastin 1)
- HERC6 (HECT and RLD domain containing E3 ubiquitin protein ligase family member 6)
- LCN2 (lipocalin 2)
- KIF20A (kinesin family member 20A)
- PFKL (phosphofructokinase, liver type)
- CASP2 (caspase 2)
- BAMBI (BMP and activin membrane bound inhibitor)
- ANO1 (anoctamin 1)
- OAS3 (2'-5'-oligoadenylate synthetase 3)
- MOGAT1 (monoacylglycerol O-acyltransferase 1)
- MAST2 (microtubule associated serine/threonine kinase 2)
- ITGB3BP (integrin subunit beta 3 binding protein)
- HP1BP3 (heterochromatin protein 1 binding protein 3)

Decreased expression (19):
- LDHD (lactate dehydrogenase D)
- ST6GALNAC2 (ST6 N-acetylgalactosaminide alpha-2,6-sialyltransferase 2)
- TLR4 (toll like receptor 4)
- TRIB3 (tribbles pseudokinase 3)
- TSPAN4 (tetraspanin 4)
- ARID5B (AT-rich interaction domain 5B)
- PPP2R3C (protein phosphatase 2 regulatory subunit B''gamma)
- POLR2I (RNA polymerase II subunit I)
- SNX11 (sorting nexin 11)
- ZNF586 (zinc finger protein 586)
- CXCR2 (C-X-C motif chemokine receptor 2)
- CDKN1B (cyclin dependent kinase inhibitor 1B)
- IARS2 (isoleucyl-tRNA synthetase 2, mitochondrial)
- C2CD5 (C2 calcium dependent domain containing 5)
- CCNB1 (cyclin B1)
- HYOU1 (hypoxia up-regulated 1)
- RNF167 (ring finger protein 167)
- YME1L1 (YME1 like 1 ATPase)
- ZAP70 (zeta chain of T cell receptor associated protein kinase 70)
